ZNF418
Homo sapiens, CM4AI KOLF21J CRISPRi Gene Perturbation Atlas, Harmonizome

Up-regulated genes (285):
A1CF, ABCA10, ABCA6, ABCA8, ABCF2, ABHD8, ACSM4, ADAM11, ADAM18, ADGRF5, ADRA1B, AGBL5, AHRR, AKNAD1, ALB, ALLC, ANKRD49, AOAH, AQP4, ASPM, ATG4A, ATP11A, BLZF1, BTG4, C11orf91,
C13orf46, C17orf75, C1orf21, C20orf144, CABP7, CCDC196, CCDC24, CD1C, CD300LF, CD34, CD5, CD79A, CELF1, CELF2, CEP164, CEP295, CFAP54, CFAP92, CFI, CHRM4, CHRNA10, CHRNA9, CLCA2, CNGB1, COL5A3,
CPNE5, CSAG3, CSGALNACT1, CSNK2A2IP, CST1, CTSW, CTXND1, CXCL14, CXCR4, CYP7A1, CYSLTR1, DENND2B, DEPDC4, DEPP1, DERPC, DGCR6L, DISC1, DLK1, DMRTC1, DONSON, DRD1, DSPP, DUSP9, DYTN, EBLN1,
EDNRB, EEIG2, EIF4G1, ENTPD8, ETV2, F5, F8, FAM131A, FAM13A, FAM171B, FBXO9, FGD2, FITM1, FOSB, GABRR2, GARIN5B, GBP6, GCM2, GDPD5, GJB6, GNAT3, GOLGA8Q, GOLGA8T, GPR179, GPR85,
GRAP, GRM6, GRXCR2, GYPB, H2BC1, HAPSTR1, HES3, HES7, HINFP, HLA-DQB1, HLA-DQB2, HNF1B, IFITM5, IL12A, IL17RA, IL22RA1, IP6K3, IQCF1, IRAG2, ISLR, ITIH4, KCND3, KCNJ1, KCNJ11, KCNK15,
KCNS1, KCNT1, KLF18, KLHL10, KLRF1, KRT15, KRT3, LHX5, LIMD2, LITAF, LOC124900192, LOC124903372, LRRC24, MAGED4, MAMDC4, MAN2B2, MANBA, MEIG1, MEOX1, MIOX, MIP, MISP, MOGAT3, MRGPRX3, MS4A12,
MS4A5, MXD1, MXRA5, MYEOV, MYOT, NACA2, NBPF9, NCF4, NECTIN3, NELFCD, NHLH1, NKX6-2, NR1I2, OR14A16, OR2T8, OTOP2, OVOL1, OXER1, P2RX2, PADI1, PARP14, PCDH8, PCDHB13, PCDHGB3, PDK4,
PEX11A, PFN4, PHYHIPL, PIP, PITX2, PKP1, PLAAT4, PPBP, PPM1D, PRDM13, PREP, PSG8, PTH1R, PTX3, QNG1, QRFP, R3HDML, RASL10A, REEP1, RETN, RFPL2, RGS9BP, RIGI, RTP1, S100A13,
SAA4, SAMD5, SCARA5, SCGN, SCIMP, SCYL2, SETD3, SGPP2, SHOX2, SLC22A10, SLC26A7, SLC30A4, SLC30A6, SLC35A1, SLC35G6, SLC36A2, SLC39A12, SLC43A1, SLC4A1, SLC5A9, SLC6A3, SLC6A4, SLC6A5, SPATA20, SPMAP1,
SPMIP10, SPMIP7, SPOCD1, SRMS, STAB2, STARD6, SULT2A1, SYT15B, TAS1R1, TAS2R1, TBX10, TDO2, TEKT2, TEX29, TFEC, TGM5, TMEM121, TMEM132C, TMEM178B, TMEM233, TMEM238L, TMEM65, TMEM74, TMPRSS15, TNC,
TNFAIP2, TNFAIP3, TNFRSF18, TPI1, TRAPPC6B, TSHR, TSKS, TSTD1, TXNDC8, UBE2U, UCMA, UCN, UCP1, ULBP2, VCX3A, VCX3B, VIT, VPS13B, WDR88, XCL1, ZAR1, ZBTB46, ZBTB49, ZFP28, ZHX1,
ZIM2, ZMYND10, ZNF285, ZNF410, ZNF444, ZNF467, ZNF474, ZNF503, ZNF536, ZNF560
